GSE104508_2_v_3_dnmt3a_mouse
Mus musculus (genes given as human orthologs), Harmonizome dataset RummaGEO Gene Perturbation Signatures

gfp pcdh cell line 3t3 l1 mature adipoyctes control vs dnmt3a pcdh cell line 3t3 l1 mature adipoyctes overexpression (RummaGEO, )

Study: GSE104508
Link: https://rummageo.com/term-search?q=GSE104508
Set type: gene perturbation
Association: gene-gene perturbation associations by differential expression of genes across RNA-seq samples from NCBI GEO
Measurement: gene expression by RNA-seq

Increased expression (906):
DERL1, CPT2, FIS1, PMF1, PKM, MPV17L2, COX6B1, ELOB, SLC35D4, SGCE, LAMP3, MUSTN1, PTTG1IP, PMPCB, UBD, PLEKHA8, NDUFV3, PRKACA, ATP5F1B, DLD, MCCC2, TST, BMPR1A, COX4I1, MXRA7,
HSD17B8, GAS6, METTL27, SCP2, ARPC1B, MIF4GD, CARS2, BPHL, FXR1, LDHB, STEAP4, COX7B, UBL3, MRPL3, CA3, H2AC19, CLU, CCDC152, TSC22D1, TAPT1, MMP19, PGK1, OPA1, NDUFC2, ALAS1,
BCAP31, ATP5F1E, OTOP1, MMD, SPARCL1, NAPA, ERLIN2, PPP4C, TNFAIP8, SORT1, DBP, RNF181, IKBKG, CD302, PNKD, ANKRD40, ECI1, CAPNS1, MFN2, ABHD14B, TRARG1, SWI5, SPG7, OSGEPL1, EPB41L1,
FSD2, EHHADH, TAPBP, PPCS, CYP2F1, YPEL3, PGPEP1L, CCDC107, UFD1, IDH3G, CSDE1, RPS19, NDUFA2, CD53, SLC13A4, PPP2R5A, LPL, BET1L, ASAH1, PFKFB1, PDK1, GET3, PLIN1, SMPD1, GRM4,
PRDX2, NUDT12, TGFBI, ST3GAL4, CAVIN4, CCNI, HMBS, NDUFA13, PIGK, BNIP3, NDUFB5, ITGA1, LIFR, DES, ATP6V1E1, THRSP, FBLL1, CLPX, GATB, FUCA1, NDUFA1, ADAM23, UCN, CLMP, SNN,
AGPAT3, GDF5, RPS15, UQCC2, CD36, NDUFS7, VEGFB, CTPS2, SMIM1, TPI1, ABHD16A, LAPTM4A, CYP51A1, ALDH1L1, RDH5, PHGDH, MIPEP, ATP5F1C, HSD17B12, CLDN15, SAMM50, UQCC3, HTRA3, GLOD4, COX7A2L,
EPHX2, DGAT2, ATP5MF, AOC3, ATP5PF, GPX1, CS, CCNL2, SEC11C, EDEM1, PFDN5, SDHA, APMAP, HIBCH, MMAB, GRHPR, SEPHS1, NRG4, CTSB, GNPAT, WDR45B, SLC17A2, NDC1, EFCAB14, DECR1,
HLA-DOA, ACO2, RPL18, LGALS12, MIF, WDPCP, SLC18B1, MRPS21, ATRAID, FKBP2, DDRGK1, UROC1, HEPH, ACOT13, ADRB3, TIMP4, PPP1R3C, UNC119, SDF4, AKR1A1, MICOS13, C14orf180, SLC25A20, RETREG2, C1orf116,
DLAT, HES3, NUCB1, COG4, COX6C, FBXO4, COLEC12, COX5B, PSAP, TM2D2, OSBPL9, CTSL, ARMCX1, PPP2R1B, DPT, SMIM19, NDUFB10, AWAT1, OGN, PDXP, SLCO2B1, TSPAN12, SPATC1, ADIPOR2, ETFB,
PSMD1, SORBS1, FTH1, CYB5A, WBP1, ABCD2, EIF2B4, DHRS7B, MTTP, SERINC3, CYC1, RNF167, IDH3B, FXYD1, SLC1A3, SDHC, TBC1D20, ATP6V0E2, ACSBG1, FH, NSDHL, LAMTOR2, STOM, PRXL2A, LDHA,
TRH, PRNP, COASY, PRKAG1, YIPF6, ABCG1, PNPLA8, RILPL2, PCOLCE, ITGBL1, SYCP2, CPQ, AACS, ORMDL2, ALDOA, AIFM1, ACADM, PDAP1, SQLE, NRP1, SOD3, PDPR, GGT5, CIAO3, AURKAIP1,
ACSM5, TMF1, ZNF667, TTC13, ATG4A, TMEM120B, TMT1B, SUCLG1, FBXO8, ADIPOQ, FKBP8, GANC, NID1, SELENOP, NIT2, RMC1, SLC71A1, C6orf89, LANCL1, KLHL2, ACAA1, TSPAN17, RNH1, SYT9, PPP1CA,
KBTBD11, PLOD1, MGST3, ITPRID2, SUCNR1, BCKDHA, FKBPL, CALM3, HADH, DPP7, COQ6, ADIG, POLN, TSEN34, SH3GLB2, SESN1, DOCK9, TOMM7, MGST1, ALDH2, CPED1, ETFDH, SULT1A1, SCARB2, SLC25A1,
C11orf71, RPL24, ZDHHC4, SNRPA, POLD4, AUH, PLTP, TECR, GLG1, TFRC, KXD1, FADS1, MRPL12, MANBA, HSPB8, LOXL1, SETD7, PIK3IP1, SLC25A5, TSC22D3, RARRES2, SLC25A44, CFAP36, PLBD2, FNDC8,
NUDT15, COX6A1, CD68, TIMM8B, BSG, HEBP1, ATP6V0D1, SEPHS2, GLTP, ANGPTL1, VAPB, NDUFB7, GATD3, NR1H3, MUS81, DARS2, ATP5PD, MICOS10, APOD, TLCD2, FITM2, PCYOX1, NFS1, EXOC3, NHEJ1,
PEX19, METTL23, PCYT2, THBS2, COX8A, MRPL13, RCBTB2, LIAS, RAD51D, APOC1, TMEM135, APLN, IFI27L2, ALG5, LONP2, AP4M1, PBX2, GPT, DTX2, DOLK, COPS9, PTPA, CTSD, CPT1A, NUDT9,
MSRB1, AKT2, VPS13C, CDC42EP2, MASP1, BSCL2, ATP5MC3, SYN2, MMAA, BCKDK, PGRMC2, ISCA1, NDUFS8, UQCRC1, ACAD11, ACSL1, PMVK, GPC3, OGDHL, SNX17, STOML2, PEF1, IL15RA, LAMC1, NDUFA6,
NDUFS2, NCAN, EEF1A1, PGAM1, REEP5, IFT46, LAMA4, C19orf12, SLC25A39, IVD, DNAJC15, SLC26A1, RETSAT, NPC2, RP1, DHRS3, ATOX1, CCDC42, UQCRC2, LTA4H, SMIM20, H6PD, NCOA4, PSME2, HRCT1,
GNB5, PTCD2, EMC3, ITPA, LY6H, RNF187, LIPT1, ACSS2, INSIG1, MRPL53, UQCC1, ACE2, IGBP1, IMPG2, LAMB3, DNAJC30, MYL6, ITFG1, NDUFS5, TUSC2, EMC6, CAPN6, ULK2, SDHB, ACAA2,
COX7A1, ATP5F1A, MRAP, CDKN2C, RAB34, CP, NME3, COQ7, LDAH, UQCRH, IFNAR2, QSOX1, SAV1, AK3, PAQR4, PC, ANGPTL4, NOP10, ECI2, COMTD1, ACO1, RPL9, SIGMAR1, GFM1, DDOST,
ACP5, VGLL4, GRINA, XRCC3, NTAN1, MAN2B1, NUDT7, GLB1, RANBP6, SQOR, AGPAT2, SPTLC1, PSAT1, DMAC1, ABHD12, ASPA, AGT, USP15, PLAAT3, CYP4B1, WDR45, KYAT3, PEX16, SC5D, COMT,
LRRC27, DUSP22, RPS27A, ANP32A, LRPAP1, ACADS, LTC4S, GNS, MSH3, STPG4, KPNA6, TNS4, PON2, NDUFB8, ADIPOR1, MRPL42, IGFBP4, WBP2, ATP5MK, FFAR2, TEX264, C12orf57, GRPEL1, APH1A, COQ10A,
CPLX4, AQP7, ATP5MG, NAA38, TALDO1, MMUT, PTGES2, SACK1A, POLR2L, MXRA8, TMED2, GDE1, EGFLAM, TM7SF2, CTSZ, DYNLRB1, GNAS, COX5A, PSMA1, HGSNAT, MRPL54, TMEM50A, ACSL3, BGN, UQCRFS1,
TG, PINK1, AK4, DRAP1, BRCA1, SPG21, PDHX, APOL6, TM9SF4, UBAC1, TLE5, IGFBP7, SERHL2, MCPH1, ATP1B3, AMFR, SLC25A34, ELOF1, MARCHF2, DERL2, AFMID, HACL1, MRPL28, MDH2, PEX13,
TMEM147, RNF125, TMEM242, COX19, RALB, FDPS, DENND2A, ERMP1, SLC22A4, RNASE4, ENTPD5, NUDT14, MKKS, ANO10, CENPB, COQ9, RAB8A, PPM1M, LAMP1, POLR2M, CCNG2, CYB561, FADS2, HSD17B4, CHCHD3,
ITM2B, ABCG2, JTB, NDUFA10, CREG1, SELE, GPX4, AIFM2, CRAT, PGM1, GYS2, TMEM134, PIGG, HECTD3, TGFBRAP1, RASSF6, CLPB, ISCU, P4HA1, IARS2, MRPS35, CHST15, FBXL4, DEGS1, MMP13,
SERPINF1, FABP4, CTSA, PIK3C2G, CDON, PWWP3A, NDUFB2, ST6GALNAC6, SPARC, CIDEC, KRT36, CNNM2, ENPP5, ADHFE1, MPND, ANKEF1, TLCD3B, IGFBP5, CLSTN3, SDHD, PSMD5, GPD2, ASPNAT, GPHRA, DGAT1,
ABCB8, MTRES1, H1-2, NDUFS3, HSPA13, ARL4A, PTPMT1, HBP1, MTCH2, MARCHF6, NFYC, PRDX3, MTARC2, POMP, PPM1K, TM7SF3, EGLN3, SURF4, RAB1B, LAMTOR1, PGAP1, BLCAP, SLC22A5, MTO1, TMEM109,
NDUFV1, ECH1, MMP2, HADHB, GPRC5B, FECH, CERS4, VPS41, UBE3C, SLC9A6, PPA2, VSIR, C8orf82, ABHD4, ACADSB, TADA2B, BOLA3, LIPA, PDP2, UBXN6, TMIGD1, NECAP1, CHP1, SUDS3, BCKDHB,
DNMT3A, SUMF1, ORMDL3, PPARG, CD151, ATP6V1A, SWSAP1, UQCR11, EPM2AIP1, GUK1, TMEM59, VPS25, HSD17B11, DCN, ASAH2, NDUFA3, TPRG1L, HADHA, LPCAT3, OXNAD1, NDUFB11, APLP2, POLR2B, MSRA, GLMP,
LSS, SLC30A9, CCPG1, UGP2, CMBL, ALDH6A1, TPP1, NDUFS4, HCAR2, PRDX5, PPIP5K1, PRM2, ATP6AP1, SLC25A35, FGFRL1, ABCB10, SOD2, SLC25A10, PDK2, MCRIP2, STT3B, SEL1L, KLHL7, NDUFA9, SLC5A6,
LGALS1, TOMM6, CELA1, C5orf15, COQ5, AGA, ECHS1, ACADVL, IDH1, ACAD9, CISD1, HMGCS1, ATP5PO, UQCR10, MGLL, CD99L2, RALGAPA2, CPA2, ATP5F1D, NTPCR, MYH11, UCK1, HSDL2, IFI30, BCAT2,
GCDH, GSTZ1, PPP1R3D, SLC48A1, DCAF11, GNPTG, ALAD, HEXA, DYNC2H1, GSTT1, NDUFB3, ARHGAP29, ATP5MJ, LIPE, SURF1, C11orf86, ALDH5A1, FTL, DCST2, NOTUM, PNPLA5, AK2, RTN3, MLF2, RMDN3,
MIP, TSPAN4, SNX9, RNF145, UFC1, HEXIM1, FAH, PDHB, KIZ, CFD, ACAT1, IMMT, TMX2, BOK, ORM1, NIPSNAP2, ADISSP, CMC2, ZSCAN26, INAFM2, TMEM128, TKT, HCFC1R1, SLC25A51, HSD11B1,
MLXIPL, MLEC, IDH3A, ROMO1, PCCB, DNAJC10, NPFFR1, GCM2, LCTL, REX1BD, UGT3A1, MDH1, BZW2, PLXNB3, KIAA0825, SLC44A1, DPM1, NDUFV2, ASPN, IDH2, UAP1L1, NDUFS1, LUM, SUCLA2, SYT14,
KHK, PEMT, MATN2, CADPS2, GLRX, SLC25A42, MSMO1, CMA1, TMIGD3, BAG1, PYGB, FCGRT, ENPP2, CDK2AP2, TIMM44, ITM2C, FARS2, CHRNA2, HMGCL, RPN1, TMEM256, DBI, SLC2A4, SLC4A4, POLDIP2,
GNB2, PANK1, MRPL51, TSPO, OST4, OXCT1

Decreased expression (776):
PPP4R3A, UHRF1, CCT3, NLGN2, SLC6A6, NOP56, PKD2, CNOT6, ZC3HAV1, TUBB2A, NUP98, RND1, ISYNA1, VSIG2, NFKB2, IFIH1, PREP, FOXM1, HNRNPLL, FYN, ACVR2A, PLK4, QTRT2, ETS2, RESF1,
AGRN, MED13L, EGR1, TTLL3, ZNF451, SPIRE1, FAM120A, DDX21, DOCK7, IL17RA, MYCBP2, SLC39A6, LPP, LY75, HOOK2, ASS1, LRRK1, GJA1, PTPN12, RUSC2, ANKRD11, TPM3, GDNF, E2F3, RUNX1T1,
NEK2, HERC6, APPBP2, GSTCD, SOX9, RPL12, CDH11, MEX3A, GCNT4, RRP9, HMGA2, TTC9C, PNN, SEC24B, ZC3H7A, TAF15, PTPN23, CHD1, FOXJ3, TMEM263, INO80, CALD1, MBD6, IGF2BP1, WNK1,
EP300, CRTC1, DLK1, EXOC6B, STBD1, TXNRD1, SLC3A2, SENP5, MED13, SYNGAP1, CWC22, IBTK, PTPRK, TBX18, TRIP13, PUM3, RBBP8, TRIM25, POLA1, MDM2, ELF4, TTYH3, BMP2K, KIRREL1, MIDEAS,
PCDHGA12, ANKS6, CCL20, CCNB1, GREM1, AQP1, NOP2, KIF26B, TRIO, NAB2, EIF3A, JAK2, SLIT2, JCAD, KDM2A, CCN4, HIVEP2, PRRC2A, RTTN, ZPR1, ITPR3, CFB, COL8A1, OSMR, JADE3,
MMP9, CATSPER2, ZC3H12C, TSC22D2, MNS1, BIRC2, MANF, PIK3R1, TRIB3, ARHGAP21, PAWR, GNG12, SPNS1, ADGRG6, C18orf54, RTF1, PRPF8, RAI14, IGSF9, SAMD4A, ERRFI1, PRR3, SGK1, NOL10, TRIM26,
RBM4, PLXNA1, HDX, PPP3CA, CHD2, SMC2, FSIP1, CCL2, ZNF518B, TMEM164, MYO9B, DCTD, IER5, RBPJ, TNFRSF1B, VIM, ANKHD1, TARS1, PLCXD2, TEAD4, RHNO1, PLEC, RIGI, BASP1, RIPK1,
PWP2, EDA2R, WWTR1, SOX4, USP24, FAT1, RAB11FIP3, CTNNA1, SPECC1, DBF4, CERS6, MAST4, AK1, YAP1, MBTD1, KIF15, ZNF652, MAPK6, ATP2A3, ARL5B, BRIP1, ALPK1, KLF4, RAB11FIP1, MFHAS1,
TRIB1, PALLD, TCF12, RBM25, LAMC2, VGLL3, IPO4, FBN1, MDN1, ATP10A, LIMK2, EPHA6, ATF7, WSB1, SERTAD4, TTLL4, MBNL3, HSPA5, DUSP5, TRIM47, DHX57, SNAP29, KDM5B, PALM2AKAP2, DCC,
VAV2, CSF1, NFKBIE, TNKS, UBE4B, INHBA, EPB41, EARS2, GMIP, DDR2, PPRC1, ATAD2, TEX10, POLR1A, ASXL2, ROCK2, HELLS, LRRC4C, STAT1, TRAF2, SLC25A25, TUBB6, FAT4, MKI67, AFF4,
NUDT4, HSPH1, SDE2, CD276, MCU, MELK, ACTN1, VCPIP1, NFAT5, KLF5, TMEM63A, PTPRN, VCAN, BCOR, MDM4, EPB41L2, SRRM2, ATF3, IRF5, XPOT, CNN2, SYNE1, FRMD4A, MTAP, SH3TC2,
TCOF1, ZMAT3, PLEKHO2, SON, PRDM1, CX3CL1, NRG1, PCDH19, VCL, MCM5, SLC60A1, TCEA1, BMAL2, TPM4, ZNF365, USP36, ZFP36L2, IGF1R, EREG, ANKRD28, PDGFA, S1PR2, MTHFD1L, DRC4, FBXO17,
REST, PKP1, FAM13B, SYNPO, TRAF3, GATAD2B, SACK1D, CGGBP1, HSPG2, CHKA, AFF1, ANK2, PLEKHH2, JUNB, EMP2, TAGLN2, SEMA3C, MAP4, DLG1, TAP1, MAFK, PSD3, COL1A1, SMG1, SPATA31G1,
PRRC2C, TGFB1I1, USP42, BROX, KDM1A, STX11, ZFPM2, SAP130, SMAD5, CCND1, SETBP1, WASL, SENP2, RAPH1, ANXA3, ILF3, MAP1S, FILIP1L, BCAR1, TH, AZIN1, FNBP4, ADAMTS1, ITPRIP, ZNF598,
ING5, GADD45B, CHD8, EFNB2, SUPT20H, HELZ2, SH3PXD2B, YRDC, TMEM132B, SETD5, GTPBP4, PIM1, SCN3B, ADH7, ACTG1, BTRC, KIF23, MCM7, ADAR, SLC20A1, CCDC93, NOL9, SP100, PLEKHG4, FLNA,
QTRT1, GMFB, CCDC102A, SLC39A14, NOP58, LOXL4, UTP14A, KMT2A, TSR1, SPP1, DEPDC1B, YWHAE, RAPGEF3, LPAR1, NFKB1, LATS1, ARHGAP20, MRAS, CRELD2, NKTR, ALDH18A1, TUBGCP3, PIK3R5, NFKBIZ, RRP12,
MYC, GAPVD1, NIBAN2, RNF111, DIAPH3, ASCC3, CTTNBP2NL, CENPE, CCN6, KIF11, PIMREG, UPRT, GADD45A, MMS22L, AJUBA, CCDC9, SAMD9L, TP53, BUB1B, FGD3, FMNL2, MYO1E, ZNHIT6, ABTB2, RRP15,
VASN, GPATCH4, SF1, LRFN4, SERPINE1, FLRT2, DOCK4, TRIM44, ABL2, SAMHD1, FBLIM1, SOCS4, RNF213, CUL9, KLHL31, NUP188, ALDH1L2, SERPINB10, PPFIA4, PPEF1, CENPA, PRC1, DNMT1, SLC6A9, USP53,
BNC1, CD44, MX1, WDR77, PHC3, NCKAP5L, ADAMTS14, DBN1, EZR, EIF4G2, PDGFB, RUNX1, SCAF11, PHF6, RELB, SMTN, ZDHHC9, KCTD15, RSF1, SYNJ2, UTP20, EIF2AK2, GPATCH8, WWC1, COL20A1,
MDC1, ZFP57, TMA16, CREB1, MFSD2B, CREB3L1, CHERP, IRF7, RABGAP1L, DDX17, NSUN2, SWAP70, YWHAH, PKP4, TRIP12, FAM168B, MPZL1, MYO7A, URB2, SIMC1, IL33R, OAS3, NHLRC2, VWA7, MTF1,
TIRAP, SPMAP2L, PGM3, PDS5B, ALKBH1, CTPS1, STAT3, ADAMTS4, ZSWIM6, SESN2, USP18, LIF, LRP6, MCM6, CACNA1G, DNM1, PLAU, ADAMTSL2, GNL3, CCN1, THSD7A, DLG4, TGIF1, ITGA5, PAK3,
ARL4C, DPYSL3, HNRNPAB, STAMBPL1, HMOX1, FRMD6, ABLIM1, NBEA, TEAD1, EGR3, ASXL1, IQGAP3, ORAI2, PARP8, GOLIM4, PHLDB2, ANGPTL7, HNRNPU, PDGFC, WBP1L, HDGFL3, KIF18B, SMARCC1, THBD, SERTAD2,
LATS2, TMEM198, NARS1, HSP90AA1, NAA15, SPTY2D1, HEATR1, CASK, IL4R, FOSL2, TANC1, PCDH18, PCDHGA11, SLC7A5, FUBP1, MLIP, KALRN, SRGAP2, ACTA2, TRIM33, ARIH1, ZNF25, ZFHX4, GNAQ, ARID1A,
ZNF827, NCAPG, RASAL2, SLITRK2, FMN2, NUAK1, POGK, MGA, KLF6, ACOX2, DGKH, ATXN2L, GASK1B, EPHA2, NCOA2, CHD5, MYH9, GPR153, LMNB1, LRP4, CENPF, ARRDC4, UBQLN2, RUFY3, TOP2A,
ITGAV, BARD1, RAB10, MICALL2, TNFRSF12A, TET3, IL6, EGR2, AHR, RRM2, MAP3K20, PARP14, HHIPL1, JAG1, PAK1, WDR43, SEPTIN11, PRR5L, FRK, MYBBP1A, HYOU1, SLC7A1, PLK2, SYT11, GSK3B,
ARHGAP22, BBX, RND3, TJAP1, NUCLEOLIN, ZNF326, CSNK1G1, PTX3, MATCAP1, SLC38A2, KPNB1, STAT2, ZBTB10, ARID5A, SLTM, PRSS23, PCDH9, DHX58, ANKFY1, RASA4, PA2G4, SEPTIN8, HEATR5A, DENND4A, ALPI,
HOOK3, PDE12, ADAMTS5, PDLIM5, RBFOX2, ENAH, SMYD5, SKIL, CDC42SE2, MEGF6, UNC5B, TMEM209, HAS2, GTF3C2, SLC7A11, PCGF2, DHX9, C5orf22, CREBBP, DDX31, NEDD9, VEZT, ELMO1, LRRC8C, PARVA,
IARS1, SLK, ISG15, PRKG2, TTC39B, MYO1B, UBR5, GAR1, CLINT1, NEO1, CCN5, CSF2, RASSF8, UCK2, PPP1R15A, DOCK5, BTBD7, FEM1B, ODC1, ICE1, THBS1, ABCB1, IL6ST, BRWD1, PTGS2,
GFPT1, SRSF6, GLRA1, SDC1, FHIP2B, CACNA1C, LHX4, GPSM2, CNOT4, SRF, CA6, RACGAP1, ERBIN, NAV2, AEN, ADGRL3, FAM186A, NOPCHAP1, NFXL1, CDK6, ASPM, HAPSTR1, PEAK1, CDR2L, FN1,
PLEKHG2, MSN, DDX39B, OTUD4, ZNRF1, TIFA, IL1RAP, KLF10, MMP11, BCAT1, TPX2, SZT2, DZIP1L, GLIS2, FNBP1L, FAM117B, RAB30, SHMT2, EEA1, GPRIN3, MYOF, VARS1, PRDM2, RIN1, TP53BP1,
ECT2, FNDC3B, NFYA, KIF4A, GPR149, MAP3K14, BRIX1, NSD3, CXCL12, MARCKSL1, FLNC, ZSWIM4, ETS1, TLR2, FIP1L1, CPLANE1, NOC2L, TMC6, RHOJ, PLA2G7, GRWD1, LIN28B, PRKCA, DCLK1, TNC,
KIF20B
